Organism: Homo sapiens
Source: Harmonizome dataset LINCS L1000 CMAP CRISPR Knockout Consensus Signatures
Set type: gene perturbation
Association: gene-gene associations by differential expression of gene A following perturbation of gene B
Measurement: gene expression by L1000 assay

Increased expression (250):
TFPI2, CDCP1, SNCA, AREG, PLTP, GNAS, FHL2, SFRP1, PROM1, GOLGA8A, FEZ1, DKK3, EIF5, ADAMDEC1, SGCE, AXL, TIMM9, PEG10, MXRA5, TNC, ROBO1, TIMM22, DLK1, ZNF91, IRS1,
ABCA1, PTGER4, FTH1, RELB, MMP12, APBA2, PEG3, KRT7, FOXD1, BBOF1, CCL19, NOTCH2NLA, TRIB2, SATB2, CADM1, CCDC86, CARD10, ASAP2, SAMD4A, CNTN1, NT5E, MIR22HG, TMEM158, SOD2, DDX42,
IFRD1, NXN, CTPS1, PLXNA1, CCL5, MT2A, RND3, COL9A2, FBN2, MGLL, SEMA3C, ATP2B1, GEM, BTBD1, GNG11, DMD, KYNU, STK39, ADSL, TKTL1, CGRRF1, SLC6A8, ZYX, ATP2B2, PNMA8A,
DHRS2, PLK2, VPS13B, TPCN1, USP24, NCAM1, APPBP2, AHR, PHLDA1, CCL18, SOX9, ZNF512B, EIF3G, ZBTB35, STEAP3, SLC26A2, F2R, TARBP1, PPIE, COL15A1, EDN3, MYL6B, REPIN1, LIMA1, CAMK2N1,
G0S2, CXCR4, HSD17B10, OSMR, DPP8, LYST, DDX21, RRP12, EHBP1, PTPRM, MS4A6A, SNAI2, TRIT1, TNFRSF10B, OLA1, L1CAM, IFT52, RPP40, ZMAT3, MPC1, NKAPD1, LPP, RIPK2, MUC16, CSNK1E,
AP1S2, SPRY2, DST, PER2, GTF3A, TRAF3, SRGAP3, DNAJC2, IFT57, GSDME, EXT1, FAM216A, EFHC1, YBX1, ELOB, IRAG2, IFITM1, NR3C1, ANKRD36, KLF4, RARRES1, SYNGR3, ZNF451, CAB39, PRELID3B,
CIB1, GAPDH, LGALS3, JAM2, DRAM1, ZNF354A, FDX1, ST6GALNAC2, ISG15, NOP2, RPP38, PDE10A, RIOX2, CLCA1, MN1, MID1, SNHG32, RGS13, TRIO, NOTCH1, IER5, RGS17, MXRA7, MOXD1, SPATS2L,
OPTN, ZNF593, CD44, CD4, SOX11, ANKRD28, FBXO41, JUN, MFAP5, TIGAR, IGF2BP3, RPL36, AXIN1, PABPC4, FAM50A, WTAP, EIF2B2, NCK2, OSBPL3, NFKBIA, FOSL1, HERC2, ITM2A, ZCCHC24, CTNND2,
MFF, ITGA6, IPO5, COL5A1, SNX6, SPATA20, RELN, ZCCHC14, GPX7, GALC, ADO, RRS1, CDK2AP1, AKAP8, QTMAN, ABCC4, IFRD2, PCBP2, COTL1, PXDN, SECTM1, KLRB1, PFKM, TTC3, KYAT3,
SMURF2, F2RL1, ATF1, RUFY2, TGFB1I1, LITAF, PHYH, DBN1, MBD2, MRC2, PLCB4, CXCL10, IL18, TAF1D, ZNF281, NIPSNAP2, CHST2, RIMS3, SPPL2B, HDDC2, LOXL2, POMZP3, MTCL2, PFDN2, NR2F2

Decreased expression (250):
PHGDH, HSPA1A, CHAC1, ZDHHC6, BAG3, INSIG1, HERPUD1, PSAT1, HSPA5, DHCR24, XBP1, ASNS, DDIT4, MSMO1, RHOB, EMP2, PLAAT3, ALCAM, SCD, TPD52, BIRC5, PIR, IGFBP2, GLRX, SLC7A11,
GARS1, HMGCS1, HSPB8, ENPP4, SCGB1D2, CCNA2, UCHL1, KIF20A, GLB1, TK1, NAT1, EIF4EBP1, STMN1, NDC80, SMCO4, PDIA3, ARL6IP1, TNFSF13B, TECR, SERPINI1, ZNF395, NUSAP1, JCHAIN, CCNE2, HPGD,
TSPAN13, NELL2, KIF14, DLGAP5, SDC2, ASPM, MCM5, TMPO, PLIN2, ADD3, PRUNE2, SCNN1A, COL11A1, SARAF, CEP15, SC5D, ELOVL6, H2AX, RBM47, RBPMS, SEMA4D, LUM, PLK1, DEPDC1, AQP3,
TPD52L1, MAP7, CXCL14, DHCR7, TTK, RAPGEF5, DCK, TMEM97, PCLAF, HSP90B1, LMNB1, ASS1, OLFML3, CEP55, MID1IP1, POLE2, LIG1, KIF11, HMGN5, CYP4B1, RPA3, SDF2L1, SQLE, NEFH, SPC25,
PCK2, HMGB2, MKI67, MFAP2, ARPP19, CFI, SLC33A1, TARP, HSPA6, SORD, CDH1, C1orf115, NUP85, GJA1, PGAM1, ABLIM1, AFF1, CSRP1, MBOAT7, ADIRF, GINS2, CYP1B1, HSPA2, IDI1, MELK,
ENG, TUBB2A, UBE2S, SORT1, HAPLN1, TXN, CTH, VCP, MAGED1, TACSTD2, MGAM, CENPF, PCOLCE2, CDK1, TALDO1, KLK6, ADGRG2, PSRC1, FDFT1, MLLT11, LEPROTL1, MTHFD2, CSTA, TUBB4B, FOXM1,
PRDX3, GPRC5B, FEN1, OIP5, CST6, GALNT6, CKS1B, H2AZ1, C1GALT1, ATAD2, FAM111A, TRIM28, NEDD9, TAGLN, NTS, PDZK1, HMMR, ATP6V1B2, ASF1B, AURKB, SLC31A1, EPRS1, CACYBP, RRM2, MAOB,
NEIL3, EAF2, LBR, C1GALT1C1, PGD, ANG, CRABP2, AZGP1, PBK, FASTKD5, STEAP1, MBNL1, PAK1, SLC39A8, DSTN, SLC3A2, LGALS3BP, CPT1A, ECT2, LAPTM4B, CARHSP1, PPP1R3C, GGH, NUCB1, TXNRD1,
PCSK5, PALLD, TJP2, SLC1A5, GRB2, P4HB, ACSL1, MGST2, PPARG, CIT, GGCT, ANP32E, MTUS1, SMC2, MCUR1, SPAG5, CKS2, SPTLC2, EFHD1, SPP1, CLIC4, SCGB2A2, TMEM45A, SEL1L3, PIK3R4,
NUCB2, MCM2, HMOX1, HOXB7, SFPQ, BRCA1, ZWINT, MATN2, PDIA6, TARS1, SLAMF7, CCNF, ITGA5, S100A12, PUF60, MCM10, PRG2, CLC, NAP1L2, IARS1, MGP, SRGN, DNAJB1, GCLM, G3BP1

Gene list: RPS17
ribosomal protein S17. Ribosomes, the organelles that catalyze protein synthesis, consist of a small 40S subunit and a large 60S subunit. Together these subunits are composed of four RNA species and approximately 80 structurally distinct proteins. This gene encodes a ribosomal protein that is a component of the 40S subunit. The protein belongs to the S17E family of ribosomal proteins and is located in the cytoplasm. Mutations in this gene cause Diamond-Blackfan anemia 4. Alternative splicing of this gene results in multiple transcript variants. As is typical for genes encoding ribosomal proteins, there are multiple processed pseudogenes of this gene dispersed through the genome. [provided by RefSeq, Apr 2014] (NCBI Entrez Gene Database, 6218)
Link: https://ncbi.nlm.nih.gov/gene/6218
